Silenced gene: MAP7
Species: Homo sapiens
Database: CM4AI KOLF21J CRISPRi Gene Perturbation Atlas, Harmonizome

Up-regulated genes (242):
ABCC2, ABO, ACRBP, ACSM2B, ACSS1, ACTA2, ADAMTS5, ADAP2, ADGRD2, ADM2, ADRA2A, AGA, AGBL1, ALDH16A1, ALDH1L1, AMH, AMIGO1, ANGPT4, ANKRD53, ANKS1B, APOBEC2, APOC1, APOH, ARHGAP15, ARSI,
ASAH2, ASB15, ASMT, ATOH8, ATP5MC1, AWAT1, AXDND1, B2M, BCOR, C22orf23, C22orf31, C6orf163, CAP2, CAPN11, CARD14, CATSPERQ, CBX8, CCDC163, CCDC27, CCDC63, CCDC92, CCL27, CCM2, CCR8, CD160,
CDA, CDH6, CES4A, CHL1, CIAO3, CIMAP2, CIMAP3, CLDN22, CLXN, CNGA4, CORT, COX6B2, CPED1, CSNK1G1, CTXN2, CTXND1, CYGB, DCAF12L1, DNAH17, DRC10, DSG3, EGFLAM, ELFN1, EPHA5, ERICH6B,
ERP29, ESPNL, EZHIP, F11, FABP9, FAM177B, FAM90A1, FBXO28, FBXO32, FCAR, FMO2, FNDC7, FOLR3, FOXN4, FRAT2, FRMPD1, FUT4, GABRA4, GABRB1, GATM, GCNT3, GCNT7, GGTA1, GJA4, GLUD1,
GMNC, GOLPH3L, GPR149, GPR160, GPR179, GPR75, H3C14, HCRTR2, HLA-G, HRH1, HSPA1L, IFNAR1, IGSF1, IL11RA, IL17REL, IL6R, INHA, INSYN2A, IRF7, ITGB7, JPH2, KCNK13, KIF4A, KLK7, KRTAP2-4,
LEMD2, LIPA, LMO7, LOC124905976, LOX, LPCAT2, LRRC26, LRRC36, LRRC46, LRRC56, LYPD5, MAP3K19, MAP6D1, MOB3C, MOG, MORN5, MRPS26, MTMR11, MYH7B, NACC1, NAPA, NELFB, NEURL2, NINJ1, NKX3-1,
NME4, NPAS4, NSG2, NXPH3, OCSTAMP, OOSP1, OR1L8, OR2A7, OXER1, OXSM, PANO1, PCGF3, PDZD9, PEX12, PLEKHG6, POFUT3, POLB, POMC, PPP1R17, PPP2R5B, PRDM6, PRKCA, PRSS22, PRSS33, PRSS53,
PTGIR, RASL10A, RGS21, RNF19B, RNF225, ROPN1B, RPLP2, RUNDC3A, RXFP1, SEC31B, SERPINB4, SERPINB8, SEZ6L, SHCBP1L, SHMT2, SLC11A1, SLC22A6, SLC25A2, SLC26A4, SLC28A2, SLC35D3, SLC37A2, SLC44A4, SLC46A3, SLC4A9,
SLX1B, SMIM36, SMYD1, SPDEF, SPDYE6, SPNS2, SRP19, STYXL2, SV2C, TAS2R5, TBPL2, TCL1B, TEX38, TFG, THRSP, TIGD6, TM4SF1, TM4SF19, TMEM14A, TMEM190, TMEM270, TMPPE, TNFRSF13B, TPPP, TREM2,
TRNT1, TSHR, UCP3, VAMP7, VCX3A, VMO1, VPS54, WDR64, WFDC10A, XBP1, ZEB1, ZNF224, ZNF233, ZNF385B, ZNF704, ZNF816, ZPLD1
